# FCN1

Organism: Homo sapiens
Source: Harmonizome dataset LINCS L1000 CMAP CRISPR Knockout Consensus Signatures
Set type: gene perturbation
Association: gene-gene associations by differential expression of gene A following perturbation of gene B
Measurement: gene expression by L1000 assay

ficolin (collagen/fibrinogen domain containing) 1. The ficolin family of proteins are characterized by the presence of a leader peptide, a short N-terminal segment, followed by a collagen-like region, and a C-terminal fibrinogen-like domain. The collagen-like and the fibrinogen-like domains are also found separately in other proteins such as complement protein C1q, C-type lectins known as collectins, and tenascins. However, all these proteins recognize different targets, and are functionally distinct. Ficolin 1 encoded by FCN1 is predominantly expressed in the peripheral blood leukocytes, and has been postulated to function as a plasma protein with elastin-binding activity. [provided by RefSeq, Jul 2008] (NCBI Entrez Gene Database, 2219)

Increased expression (249):
LTF RPS4Y1 TFAP2C PROM1 GALC DLK1 CCP110 KLK11 TCTA S100A12 CHI3L1 MAGEA3 SOX9 LEF1 ZW10 EIF1AY KDM5D KLK10 GATM MAGEA12 ATP1A1 PLBD1 OLFM4 GAS1 CRISP3
S100A9 S100A8 STC2 PMP22 IGFBP4 NID2 MIA SERPINE2 KRT15 SUPV3L1 SYNM NID1 OLFML2A PRG2 DDX3Y SLC27A6 CRABP1 ITGA6 TFRC APOD USP6NL PDGFD CHPT1 KCNJ2 SCGB1D2
STK10 GABRP CLCA2 IGLL1 CMAS TLE4 PLPP2 CLIC5 SEC14L1 MS4A3 OXTR VCL JCHAIN BLTP2 CD38 INHBB KRT14 GPD1L FZD7 ACADVL TSPAN8 MAVS CDC20 RAD23B SPRY2
DNAJA3 TCN1 SRD5A1 LCP1 PLXND1 IVNS1ABP CD58 DPAGT1 NOTCH2 MYB VAMP2 TBC1D31 POPDC3 PTCH1 AKT3 ARHGAP19 PIP SOX11 DSC2 PDZD2 IGSF3 XK CEACAM8 SRPX CHST15
SLIT2 NLGN4X MME SFRP1 BTBD3 TMEM131L EEF1A2 DYNLL1 UBE4A FMO2 CLPX LGALS3BP ANKRD27 ITPRID2 PRTN3 RRAGD SQOR CD36 GABRE SIK1 MYOM2 SOS2 MAGEA4 ZFP36L2 PIGB
FXYD5 POU2AF1 TRIM29 TMEM255A SYNE3 PLD3 SOX10 LY75 TMX4 ALDH1A1 ART3 CTSG PRNP G6PD ASAP1 PCNA BTN3A3 DUSP1 ADCY7 MPO WIPF1 RPA2 TADA2A ITGAM PRPF8
C2CD5 RDX PNPLA6 ISLR CCDC92 GAS7 VAMP1 UPF3B NR2F1 STK38 CPOX CHAC1 NPTX2 CASKIN2 TMC5 RARA MSL2 ITGA4 NBPF10 H2BC5 OGT NUCB1 ISL1 TST BPI
PLK2 PABPC4 ENG PLXNC1 AP3D1 CYP4B1 ELANE MTUS1 PRSS12 SPTBN1 ENTREP1 HCRT WNK1 HSPA4L ARHGEF10 PDZD8 DEPTOR TPP1 SPRY1 DKK1 HERC2 KLK5 CALR CYTL1 DPYD
KLF5 RTCA C5AR1 KIFAP3 CHST11 AREG PTPRA DDX42 MACIR NFX1 TPPP3 SCPEP1 NXF3 ADCY3 ANKRD28 TBX2 NES MTO1 WASF1 SERPINB4 ZBTB18 RNF24 PEX6 KCTD9 HLA-DRB1
DLAT DCHS1 RECK HMGA1 BTN3A1 MID1IP1 PPP1R15A CCDC68 ANTXR1 ME1 IGF2BP3 ARG1 MTCL1 KLK6 CALML3 MLEC PFKM SRGN CDC42EP1 MEIS2 ZFAND5 SCRIB NEAT1 ACYP1

Decreased expression (250):
TXNDC9, MT1F, PWP1, MT1E, XIC, CLU, MAOA, TFPI2, CPE, ATP8B1, COG7, CXCL14, NPIPB3, LTB, TSPAN1, CORO1C, IL17RB, CRIP1, RAMP1, PLN, ACTG2, MT1H, FHL1, ITGAV, CST3,
DHDDS, TCIM, LMO3, NUSAP1, MICAL2, TUBB2A, GUSBP3, MT1G, DNAJC15, PTPRN2, ACKR3, PLOD2, CAMK2N1, ZNF160, NPY1R, TNFSF10, ZNF721, GPX3, GTPBP8, ING3, AMACR, SELENOP, TCEAL9, RGS10, MT1HL1,
SORBS1, HNMT, POLR2D, FAM107A, GTF2H3, ZNF652, HAUS2, CHKB, S100A2, ZNF44, GNG11, SNAP25, PKIG, SDC2, GLIPR1, PALLD, OSBPL8, PDCD10, F3, BPHL, SPINK1, SLC4A4, PAGE4, AGT, PTK2,
BHMT2, FBXW12, E2F2, GUK1, CRYM, NAT1, DES, PRKACB, AKR1C2, SCG5, C1QTNF3, ATP2B4, ZNF611, ISG15, TFPI, NNMT, DCK, DIPK1A, BCHE, GAPDH, PLA2G2A, COBLL1, BTG2, SPARCL1, MT1X,
PRR11, AKIRIN1, EPHA4, PDLIM3, COL4A5, LSM1, GRB7, FXYD6, FST, NEDD9, CEP15, OAS1, PRPF40A, ARL1, HAT1, IL33, CADM1, METTL5, MGP, MT2A, CNN1, PCP4, HAMP, GTF2H5, GPX1,
MNAT1, SSR3, CALB1, CTSZ, DIP2A, FZD5, ATP2A2, EMX2, ABCC3, FABP1, TMEM176A, PAK1IP1, LPP, MRPL42, NDUFB7, BET1, SERPINA1, CASP2, TNFAIP8, SOWAHC, SPON1, LYZ, NDUFA7, ASPN, CES1,
GALNT11, HSPB8, TSPAN12, TP53TG1, UBE2N, POP7, SCAF11, KCNE4, TMEM47, ATP6V1G1, IGF1, GMDS, TNC, GLYAT, RHOB, ZNF394, CDK2AP2, GINS2, ETNPPL, IL1R1, C12orf43, FN1, DSE, TRMT2B, SEPTIN10,
AKR1C1, SAT1, ENPP1, TAOK1, TGFBR3, EIF2S3, RTN1, TMEM100, MRTO4, RNF125, RNF128, ISG20L2, EIF4E2, GSTT1, NUP37, FILIP1L, AK4, HGD, CXADR, ADH5, RAB32, CDKN1A, IFRD2, DKFZP586I1420, GARS1,
COX5B, ZNF277, DMTF1, ATP5MC3, ABCA1, RPL26L1, COL4A6, GFAP, TIGAR, DCTN2, SULT1C2, H2AC25, ADAM28, ECM1, ADAT1, UFD1, DUSP3, RWDD1, IFNGR1, MRTFB, SPATS2, ZNHIT1, NSL1, NBEA, ZNF224,
SPN, AOC3, TMT1A, AKR7A3, TRAF5, PPP1R1A, ZBTB38, ZNF430, COX6A1, NR2F6, CRY1, PTPRM, LZTS3, ELMO3, GATC, CRYL1, CDC42, SEM1, MT1M, ESRP2, SNRPG, TM7SF2, CP, PART1, HSBP1

Link: https://ncbi.nlm.nih.gov/gene/2219
